Gene set: ZINC2093649
Species: Homo sapiens
Database: Enrichr library Proteomics Drug Atlas 2023
Set type: proteins whose abundance changes after treatment with a compound
Resource: https://www.nature.com/articles/s41587-022-01539-0

Up-regulated or higher (146):
ABCC9, ABHD2, ABHD5, ACTR3B, ADIPOR1, AMACR, ANKRD2, ANKRD26, AP5Z1, ARL4C, AURKAIP1, BAIAP3, BMP8A, BRWD1, CACNB3, CAPN6, CCDC138, CCDC77, CDC45, CLIP4, CLN8, COQ2, CPEB3, CS, CYB5A,
CYP24A1, CYP51A1, DDX11, DEDD, DESI2, DHRSX, DMD, DOLK, DRC4, DTX2, DUS4L, E2F6, ENO1, EVL, FAM110A, FAM171A2, FBRSL1, FBXL4, FBXO41, FBXO44, FNIP1, FSIP2, GNB5, HIF1A, HK3,
IGFBP2, IGFN1, ITGB1BP1, KLHL23, KRIT1, KSR2, LCP1, LMBR1, LMTK2, LOXL2, LRRC46, LRRK1, MT1X, MTFR1, MTRF1L, MTSS2, MUC16, N4BP2L2, NDFIP2, NEBL, NME4, NOLC1, NR2F2, PACSIN1, PCSK5,
PGPEP1, PIP, PITPNM2, PLEKHJ1, PLIN2, PLXNB1, PNPLA2, POLK, PTPN21, PTPRB, RADX, RAP1B, RAPGEF5, RARA, RBMS1, RHOQ, RNF111, RNF130, RNF7, RPGR, SAMTOR, SCARA3, SGMS2, SGO1, SH2B2,
SH3D19, SLC19A2, SLC25A17, SLC25A21, SLC2A3, SLC67A1, SORL1, SORT1, SOX13, STARD7, STON2, SUPT7L, TCOF1, THAP9, TMCC3, TMEM181, TMEM184A, TMEM94, TMEM97, TRAF3, TROAP, TXNDC15, UBE2E2, VAMP8, VEZF1,
WDR74, WDR90, WHAMM, YBX3, ZBED8L, ZBTB45, ZBTB47, ZC3H6, ZC3HAV1L, ZDHHC2, ZEB1, ZFP64, ZNF189, ZNF200, ZNF227, ZNF428, ZNF440, ZNF584, ZNF771, ZNF780A, ZNF808

Down-regulated or lower (147):
- TBC1D7 (TBC1 domain family member 7)
- PDE4B (phosphodiesterase 4B)
- FAR2 (fatty acyl-CoA reductase 2)
- BSDC1 (BSD domain containing 1)
- MED22 (mediator complex subunit 22)
- PABPN1 (poly(A) binding protein nuclear 1)
- SGSM3 (small G protein signaling modulator 3)
- SGK3 (serum/glucocorticoid regulated kinase family member 3)
- MCRIP1 (MAPK regulated corepressor interacting protein 1)
- F13A1 (coagulation factor XIII A chain)
- ROR1 (ROR family WNT receptor 1)
- SYNE4 (spectrin repeat containing nuclear envelope family member 4)
- PET100 (PET100 cytochrome c oxidase chaperone)
- TGFB1I1 (transforming growth factor beta 1 induced transcript 1)
- TRO (trophinin)
- SH3BP2 (SH3 domain binding protein 2)
- HOMEZ (homeobox and leucine zipper encoding)
- MRPS18C (mitochondrial ribosomal protein S18C)
- FBXW4 (F-box and WD repeat domain containing 4)
- APOB (apolipoprotein B)
- RBX1 (ring-box 1)
- RNF126 (ring finger protein 126)
- MKNK2 (MAPK interacting serine/threonine kinase 2)
- CARD8 (caspase recruitment domain family member 8)
- ANKLE1 (ankyrin repeat and LEM domain containing 1)
- U2AF2 (U2 small nuclear RNA auxiliary factor 2)
- CCDC150 (coiled-coil domain containing 150)
- ARHGAP42 (Rho GTPase activating protein 42)
- HMGCS1 (3-hydroxy-3-methylglutaryl-CoA synthase 1)
- IGF1R (insulin like growth factor 1 receptor)
- CHKB (choline kinase beta)
- EPHA4 (EPH receptor A4)
- LTBP3 (latent transforming growth factor beta binding protein 3)
- KDM6B (lysine demethylase 6B)
- DUSP11 (dual specificity phosphatase 11)
- TMSB10 (thymosin beta 10)
- PROS1 (protein S)
- CD40 (CD40 molecule)
- ZFP90 (ZFP90 zinc finger protein)
- ARSB (arylsulfatase B)
- SATB1 (SATB homeobox 1)
- B3GALNT1 (beta-1,3-N-acetylgalactosaminyltransferase 1 (Globoside blood group))
- CFAP57 (cilia and flagella associated protein 57)
- TREX1 (three prime repair exonuclease 1)
- VAV1 (vav guanine nucleotide exchange factor 1)
- ABCF1 (ATP binding cassette subfamily F member 1)
- MID1IP1 (MID1 interacting protein 1)
- RUFY3 (RUN and FYVE domain containing 3)
- COA6 (cytochrome c oxidase assembly factor 6)
- LSM14B (LSM family member 14B)
- COQ10B (coenzyme Q10B)
- LRP6 (LDL receptor related protein 6)
- TMEM87B (transmembrane protein 87B)
- TRMT2B (tRNA methyltransferase 2B)
- FABP6 (fatty acid binding protein 6)
- IRF9 (interferon regulatory factor 9)
- KDELR2 (KDEL endoplasmic reticulum protein retention receptor 2)
- TFAP2A (transcription factor AP-2 alpha)
- SERINC1 (serine incorporator 1)
- RCAN1 (regulator of calcineurin 1)
- POLE4 (DNA polymerase epsilon 4, accessory subunit)
- UBE2L6 (ubiquitin conjugating enzyme E2 L6)
- CMC2 (C-X9-C motif containing 2)
- CLN3 (CLN3 lysosomal/endosomal transmembrane protein, battenin)
- ESAM (endothelial cell adhesion molecule)
- BLOC1S4 (biogenesis of lysosomal organelles complex 1 subunit 4)
- RALGAPA2 (Ral GTPase activating protein catalytic subunit alpha 2)
- KCNK1 (potassium two pore domain channel subfamily K member 1)
- SMPD2 (sphingomyelin phosphodiesterase 2)
- GLRX (glutaredoxin)
- POP4 (POP4 ribonuclease P/MRP subunit)
- LSR (lipolysis stimulated lipoprotein receptor)
- MACC1 (MET transcriptional regulator MACC1)
- ANTXR2 (ANTXR cell adhesion molecule 2)
- OSBPL7 (oxysterol binding protein like 7)
- ZNF653 (zinc finger protein 653)
- ZHX3 (zinc fingers and homeoboxes 3)
- RNF17 (ring finger protein 17)
- HS6ST1 (heparan sulfate 6-O-sulfotransferase 1)
- HEXIM2 (HEXIM P-TEFb complex subunit 2)
- ARHGEF35 (Rho guanine nucleotide exchange factor 35)
- EMC4 (ER membrane protein complex subunit 4)
- GXYLT1 (glucoside xylosyltransferase 1)
- NDUFAB1 (NADH:ubiquinone oxidoreductase subunit AB1)
- HNRNPA1 (heterogeneous nuclear ribonucleoprotein A1)
- TNFRSF10B (TNF receptor superfamily member 10b)
- ABCC10 (ATP binding cassette subfamily C member 10)
- CHRD (chordin)
- SPCS1 (signal peptidase complex subunit 1)
- CCDC57 (coiled-coil domain containing 57)
- FKBP2 (FKBP prolyl isomerase 2)
- TAF10 (TATA-box binding protein associated factor 10)
- YIF1B (Yip1 interacting factor homolog B, membrane trafficking protein)
- TSKU (tsukushi, small leucine rich proteoglycan)
- BOK (BCL2 family apoptosis regulator BOK)
- SEPTIN5 (septin 5)
- CTSB (cathepsin B)
- FAM219A (family with sequence similarity 219 member A)
- SARAF (store-operated calcium entry associated regulatory factor)
- GPATCH3 (G-patch domain containing 3)
- BRWD3 (bromodomain and WD repeat domain containing 3)
- MGLL (monoglyceride lipase)
- CES2 (carboxylesterase 2)
- DUSP5 (dual specificity phosphatase 5)
- FBXL8 (F-box and leucine rich repeat protein 8)
- DKK1 (dickkopf Wnt signaling pathway inhibitor 1)
- UBIAD1 (UbiA prenyltransferase domain containing 1)
- CEP89 (centrosomal protein 89)
- TFAP2C (transcription factor AP-2 gamma)
- ENTPD2 (ectonucleoside triphosphate diphosphohydrolase 2)
- CACNA1E (calcium voltage-gated channel subunit alpha1 E)
- E2F8 (E2F transcription factor 8)
- TRAF6 (TNF receptor associated factor 6)
- ERH (ERH mRNA splicing and mitosis factor)
- HMGB1 (high mobility group box 1)
- CCDC14 (coiled-coil domain containing 14)
- LMBRD1 (LMBR1 domain containing 1)
- ZSCAN25 (zinc finger and SCAN domain containing 25)
- DOCK11 (dedicator of cytokinesis 11)
- FAM241B (family with sequence similarity 241 member B)
- XBP1 (X-box binding protein 1)
- MINDY4 (MINDY lysine 48 deubiquitinase 4)
- CERS4 (ceramide synthase 4)
- ISL2 (ISL LIM homeobox 2)
- PTTG1IP (PTTG1 interacting protein)
- LINGO1 (leucine rich repeat and Ig domain containing 1)
- VAPA (VAMP associated protein A)
- MALSU1 (mitochondrial assembly of ribosomal large subunit 1)
- PSEN2 (presenilin 2)
- MFSD6 (major facilitator superfamily domain containing 6)
- RPL37 (ribosomal protein L37)
- OSMR (oncostatin M receptor)
- GTPBP2 (GTP binding protein 2)
- RAB37 (RAB37, member RAS oncogene family)
- ATG101 (autophagy related 101)
- GTF3C6 (general transcription factor IIIC subunit 6)
- RRAGC (Ras related GTP binding C)
- CGNL1 (cingulin like 1)
- LRP11 (LDL receptor related protein 11)
- SPIDR (scaffold protein involved in DNA repair)
- JPT1 (Jupiter microtubule associated homolog 1)
- PUM1 (pumilio RNA binding family member 1)
- COL1A1 (collagen type I alpha 1 chain)
- MAFF (MAF bZIP transcription factor F)
- SARDH (sarcosine dehydrogenase)
- PAH (phenylalanine hydroxylase)
- CD276 (CD276 molecule)
